Gene list: CPC014 MCF7 24H-s1527-10.0
Species: Homo sapiens
Database: Enrichr library LINCS L1000 Chem Pert
Set type: genes differentially expressed after treatment with a drug or compound
Resource: https://clue.io/

Up-regulated or higher (93):
ADA BCLAF1 PROS1 CLDN7 KIRREL1 KCNK7 ARF6 CLEC7A PTK2B IFT122 OTOF EEF1D CPNE6 BTF3P11 GLE1 EAF2 SMC1A BCR CLU MEAK7 ADH5 IL16 HLF COMMD8 KCNK1
ACSBG1 IFT81 ARHGEF10 CDC40 BAX DSG2 DNAJC22 GMDS APRT ABCE1 CPOX PLEKHH3 CHRNA4 ZNF821 BUB1 GAPDH DDX31 MVB12B DKFZP434A062 ARF4 EIF5A ADAP1 GNL3LP1 GRID2 PIGB
IDH2 FAM149B1 CNOT6 ESRRA ASMTL RNMT FAM153A HLTF IL1R1 ENSA IFT74 CRLF1 AKIRIN2-AS1 KIAA0509 CREBL2 FGF8 CTRB2 IL21R CD44 ADGRE5 ADRA1A CREB1 BHLHE40 CRISP1 CEP76
FOXM1 ACAA2 KLHL21 OGFOD1 COPZ1 CASP6 TBC1D1 SYNGR3 ADAM12 NPR1 MIA2 HSPA13 ARPC2 NRXN2 ULK2 ATRAID CEP68 NFX1

Down-regulated or lower (80):
AKAP13, DECR1, WASHC3, MYL9, BBLN, DUSP3, TOPBP1, CD3G, FBRS, CALCRL, EIF4EBP1, AP3B1, STX4, IMPDH1, ARHGAP35, RALA, FMO2, COPB2, PPID, CLEC5A, ANKRD2, BCAR3, LSR, NALF2, PGGHG,
ERBB2, DUT, AMPD2, MNAT1, ACOX3, FAM120A, BLK, GTF2E2, FEN1, CTRL, CYP1A1, ARTN, H1-10, CENPN, GPD2, CES3, ERG, HCG4, PKLR, CRB1, FOXN1, BCL6, FLJ11292, ASMT, CETN3,
PRPH, EXOC7, DSP, BABAM2, CLPP, CD7, WIPI1, CDKN1A, GREM1, GRIN1, ELK4, LBR, DHX9, ALDOC, PTPN13, PIP4K2B, DDX19A, WNT6, ACTB, ACTN4, SYPL1, CAPN3, REX1BD, CASKIN2, DNAH17,
LAGE3, EID1, CNOT4, LRRC41, ATP2A3
